BRD-K07861364
Homo sapiens, Harmonizome dataset LINCS L1000 CMAP Chemical Perturbation Consensus Signatures

Set type: small molecule perturbation
Association: gene-small molecule associations by differential expression of gene following small molecule perturbation
Measurement: gene expression by L1000 assay

Increased expression (203):
TMEM50A, CCNG1, UBR5, RB1, FRMD4B, SPIN1, RIDA, FKBP3, ARMC1, NKTR, ZBTB1, RCN2, RPS27L, SDHB, OSBPL9, MFF, PLPPR4, ADH1B, CHD9, GNAI3, NDUFV2, DPY19L4, POLR2K, SEM1, SELENOP,
TUT4, SIAH1, AKAP11, SMIM8, EMC2, IFNGR1, PURA, SPON1, MGAT2, MRPL13, SH3PXD2A, FZD6, DCTN6, EIF3E, MTDH, GSTA4, ATP10A, MOXD1, PSMA3, ANKRA2, ARID4A, FAT4, STAU2, TASOR, PPA1,
DYNC1I2, TRAPPC10, CALD1, TMEM260, TAF2, TCIM, MMD, MFN1, FNBP1, SMC3, TSPAN3, SYPL1, SDHD, DCPH1, PPP1R16B, LYPLA1, MTR, RBBP8, OGG1, EPS15, ELOC, NDUFS1, DNAAF2, MAIP1, ROCK1,
PHF20L1, SF3B1, MDH1, RNF139, USP33, SNX1, KPNA3, DCK, UBE2V2, PTGIS, COX6C, PRKDC, ZNF443, TMX1, CSNK1G3, MCM4, PRKRA, YES1, C11orf58, WWC2, WDR91, PJA2, RPS7, PCLAF, PMS1,
FNDC3A, PIK3CA, C7, CP, RAB9A, NEK7, PBK, MED13, NTAQ1, HNRNPK, TM2D1, ASXL2, PNN, PGRMC1, EBAG9, HADHB, CDYL, FKTN, CDH11, SPTSSA, RSRC1, ACTB, RASSF2, VPS13B, HELZ,
RNF19A, RBM7, RPS16, VPS13C, FGA, AKTIP, SS18, AP1S2, SLCO2B1, MOB1A, SMNDC1, APPBP2, ZNF277, FBN1, ZC2HC1A, RWDD3, FBXO9, CLIC4, CLDND1, COPB1, RCBTB1, ARPC5, UBA3, STK17B, WASHC5,
DHFR, DARS1, RAB1A, DEFB1, TWSG1, DMXL1, RAB14, CCDC69, MYCBP2, EIF3M, TRIM22, CRYZ, SAMD9, ARL6IP5, PSMG2, XPC, MPZL1, SP100, RABGAP1, SPP1, HNRNPR, MSH2, SPTBN1, RAB2A, UFL1,
STRN3, NFAT5, RRAS2, SEPTIN8, SUCLA2, HIGD1A, KTN1, UBE2B, L2HGDH, FGB, ZNF195, VAMP7, BICD2, RDH14, RPS3, ANXA7, GAS1, PDCD10, FGL1, MOB4, AVIL, HTR2B, GUCY1B1, DICER1, IPO5,
HIPK1, NPEPPS, MRPL39

Decreased expression (204):
PYCR1, TMED3, OR2J2, MAN1B1, CA5BP1, CRYGA, TBC1D30, TPD52L2, NUCB1, ABCC8, P3H2, MTMR12, SDF4, NEUROG3, PIMREG, HSPBP1, TECTA, TOR3A, ECEL1, WRAP53, CHST10, TJAP1, GCM2, YWHAH-AS1, UBE2L3,
TRIM3, CENPBD2P, HEXA, AQP3, S100A8, TEAD4, QSOX1, COPZ1, TOM1, CTAGE11P, GRIN2B, PITPNC1, H1-10, KCNH1, BTRC, IFT122, ZNF408, CD300C, GTPBP1, IFT56, HGH1, BAIAP3, RANGAP1, TWNK, MCAT,
SLC6A9, LBX1, UBXN6, TTC12, LHX5, ZBTB17, VPS50, KSR1, PAQR5, KCNE1, ITGB1BP2, SMPD2, THAP7, GPR50, RNF40, MAGEB2, ASB4, PCDHGB4, SGF29, LYZ, REX1BD, KRT84, ZGPAT, OGFOD2, SMAD5-AS1,
TP53I11, PRSS50, TEX12, LYPLA2, AAR2, VCX2, CACNG1, S100A12, HIRIP3, PRR36, PRR5, SEMA3E, MCM5, ZNHIT2, MVK, CDC34, FOXN1, TSSC4, SCRT1, FAM120C, DOC2A, CRELD2, ZBTB33, SECTM1, XPO4,
HRH4, ZBTB7C, TIMM22, TRIM46, BTD, YIPF2, HRC, GCAT, CDON, LHCGR, MTG1, TUBGCP2, PAFAH2, CKAP4, PRPF19, JPH2, GNRHR, GPR25, ARFGAP3, HNF4G, TXN2, G6PD, ASCC2, TRMT2A, G6PC3,
RCC1L, SEZ6L, DGKE, GAK, KRT4, PLAUR, ZNF480, MAPK11, TSPAN4, SDF2L1, ANGPT4, DPM2, LMF2, TBL3, PDE12, FBXL15, DMP1, PPCDC, NTN1, CCDC9, ABHD17A, TTLL12, PPM1E, SLC9A1, SPOUT1,
SPICE1, PTOV1, GALNS, CLSTN1, SIX2, NRSN2, MCHR1, ATAD3A, MOS, OR2B2, SEC14L3, HCN4, UGGT1, PTPA, TAB1, SRRT, COL19A1, BSCL2, SNU13, ZNF668, SPAM1, PPDPF, S100A9, SYCE1L, AP3S2,
E2F1, GUCY2D, GLB1L2, RAB26, HPCAL1, RHBDD3, TRHDE, ZNF674, MVD, NOX3, CHML, RSPH14, EXOC3, FST, RAB30, DLX2, NALF2, NRAP, PODXL2, STOML1, NOC4L, PTPN18, PSORS1C1, MAPK8IP2, OAZ3,
MYF6, SHH, REPS2, PLBD1
